# IND-125

Organism: Homo sapiens
Source: Enrichr library LINCS L1000 Chem Pert Consensus Sigs
Set type: genes differentially expressed after treatment with a drug or compound
Resource: https://maayanlab.cloud/sigcom-lincs/#/Download

Up-regulated or higher (248):
AKR1B10, IFRD2, NLGN4X, BMP4, HAUS4, ID1, HMGCS1, COL5A2, SMARCC1, MEIS1, VCAN, AKR1C1, SCG3, CTNNAL1, DNAJC12, CSDE1, TPM1, SLCO1B3, TYRP1, PON1, HSD17B4, FABP1, SLC7A11, RAB15, DKK1,
QPRT, HIGD2A, PXMP2, LEF1, SARAF, IGFBP2, TBL1X, GATM, PSMB8, IGFBP3, ATP5MC2, KCNK1, COL3A1, PLK2, AMACR, SLC2A10, CLU, ALDH8A1, SH3TC1, RHOBTB1, MAFB, MAP2K6, GGH, GGPS1, FNBP1L,
VWF, OXA1L, IDH2, TAF9B, CRIP1, RGS5, COPS7A, BGN, TPGS2, OLFML3, SPARC, PAH, MGP, EIF4B, SGCB, MYBL2, FSTL1, UQCRB, LEPR, CST3, PLK1, MXRA5, GAS2, SERPINA7, PIR,
ADGRA3, C1RL, LMO2, CCNG1, PHGDH, LRRFIP1, RELN, GLUD1, CIRBP, STXBP2, RAB31, ADAMTS1, FBXL12, TIMP4, SMAD6, MGST2, PLG, C3, APOM, AHR, MECOM, CD93, PCK2, RBP1, ALDH1A1,
TWF2, UGT2B28, DPYD, NR2F1, DDIT4, SERPINC1, PDLIM2, DKK4, MDK, AHNAK, MDFIC, UCHL1, NME4, PSCA, ALCAM, XBP1, ERGIC3, AKR1C4, ARHGEF40, IGFBP1, NUCKS1, GPX3, C1R, DHRS3, SLC16A4,
PGD, COL5A1, MFAP2, GNAQ, COL18A1, HNRNPD, ODAM, BCHE, LECT2, THY1, P3H4, ASRGL1, ITGBL1, C9, NOTCH3, MFAP5, SEC11A, SMARCA1, GPX7, S100A10, MYH10, AKR1C3, CD302, HNRNPH1, UCP2,
ADD3, AFM, TMEM176A, COL11A1, MATN2, TMEM176B, GLUL, PLSCR4, SLC47A1, TNS3, LOX, DHTKD1, MSL1, SERPINH1, CD36, GANAB, PIPOX, TUBB, GNAS, APOA2, THBS2, PYCR1, EFEMP2, MELK, AMBP,
CPS1, HSD17B11, ZIC1, ALDH3A1, BDH2, CFI, SORBS3, LYPD1, TMEM204, AKR1C2, CFH, ESD, PABPC3, PROM1, CD99, GPX2, CP, GSTK1, AQP1, PBX1, CBS, SERPINF1, CDH2, MLLT11, ENPEP,
GPC3, LAMC1, SULT1E1, RCN1, PLBD1, ITIH2, TMT1A, PDGFD, TGFB1I1, IFITM3, BCAT1, HAMP, CPVL, LAMB1, PCBD1, ALDH1L1, PFN2, HMOX1, ANXA6, GAS1, PCOLCE, JADE2, FAM120A, IFITM2, PDLIM1,
KCNE4, NCK2, ASPN, PCP4, SKP2, RAD23B, ACOX2, LOXL2, UGT2B4, SCML1, TFPI, MPDZ, PTGIS, NID1, GTF3A, FGFR3, IGFBP5, CD200, ELK3, LRRC17, ANXA11, CFB, AHSG

Down-regulated or lower (246):
CAV2 MLPH SLAMF1 SCGB2A2 CST7 NR4A1 RNASE1 ZFP36 IDH3A TUBB2A ARNT2 AREG ATP6V0A1 TIGAR JAG1 KRT16 PRG2 GZMB CAPN3 KRT6A HK2 SPINT2 CHI3L1 CDCP1 SDC4
TPD52L1 BTG3 HSPB8 FOS LPCAT1 TFF3 SCGB1D2 TPSAB1 KCTD5 CCL20 MZB1 RTN2 ATP8A1 XCL1 DSG3 TFRC CEACAM6 TERF2IP COBL SPRR1B RCOR1 CSF2RB TMC5 CHIC2 AIM2
MICAL3 NLRP2 CRYM KIAA0930 PSTPIP2 MYBL1 ZDHHC11 CA2 RHOF RAB9A ALOX5AP KCTD13 CD72 PMM2 MKNK1 ATP6V0D1 GABARAPL2 PLA2G7 JUP XYLT1 EGR2 S100A9 DSP AKAP9 BIRC3
PTPRE TPSB2 TUFT1 PHLDA2 STAR RPS6KA5 BLNK AHCYL2 SFN STAP1 RBM8A JUNB SLC6A8 EGR3 LAMB3 PIK3CA EREG CCN2 RAE1 NCF4 STK17A LTB CSTA POU2AF1 RPS6KA2
JCHAIN CLCA4 RRS1 SERPINB5 CPA3 SPIB BTK PPP1R14D NPC1 GEM CKM CPM LIF NFATC3 HLA-DOB GM2A ZNF331 TIPARP NFE2L3 RND3 PLCG2 TNFRSF17 AVPI1 CD19 IRF8
HBEGF ENPP4 CD79B P3H2 WDR47 IL32 CLC SLC25A4 VNN1 CKS2 CSRP1 PRSS21 PLEKHM1 PYGB GADD45A ATF3 PAX5 OSTM1 NDRG1 SLN GCNT3 TCL1A CEACAM1 TNNC2 MYBPC1
CYB5R1 F2RL1 P2RX5 RNF19B PTPN22 FAM3C CCL5 TMEM158 STX1A PLEK BNIP3 ADAMDEC1 RHOH FXYD3 GNG7 ODC1 BTG2 HOPX ISG15 CXCL13 CD22 BANK1 SERTAD2 LYPD3 GNA11
MMP12 VEGFA CD69 ACOT7 CD52 PTPN1 NCF2 KRT14 CAMP GZMK CD9 KLRK1 RHOB CD55 CD48 IER2 CTNND1 SIK1 LPXN GZMA UPP1 KRT15 FCGR2B BCL2A1 EVI2A
CD40 HPGD CITED2 MS4A1 CLDND1 ACTA1 TPST2 MXI1 AZGP1 ARHGAP25 PKP1 EGR1 S100A14 CCL4 EAF2 PLEK2 P2RY14 TGFA CCNG2 DSTN SRGN ATP6V1E1 GPM6B RELB DUSP5
STX3 TENT4A NSFL1C ACO2 CEACAM5 MS4A3 PXN PTGDS PMP22 CCL19 CAV1 HMGCR KRT17 CDH17 MMP9 EZR GLS SLAMF7 RAB38 HIP1R ALOX15B
